Organism: Homo sapiens
Source: Harmonizome dataset CM4AI KOLF21J CRISPRi Gene Perturbation Atlas
Set type: gene perturbation
Association: gene-gene perturbation associations by differential expression of gene A following perturbation of gene B
Measurement: gene expression by RNA-seq

Increased expression (276):
CCDC13, SLC26A3, SDR9C7, LRRTM2, CELA3A, FOXA2, LYST, TMEM151A, RIMBP2, DUSP15, VSTM2A, GJA10, MS4A4A, FAM167A, SLC5A8, ARL5C, PCDHA5, ERAS, NRN1, FER1L6, TMEM212, FOLR1, ABCC3, ZACN, NYAP2,
NKAPL, OR2AG1, CDKN2B, KCNJ4, SPINK13, MISP, SETSIP, B3GNT6, CPLX1, SPHK1, HMX2, LVRN, RTP1, PRDM1, CFAP53, F2, TTLL2, F7, PDE7B, OLIG3, SIGLEC7, ASB17, SPOCD1, OLFM4, NEU4,
SSTR3, TNFSF10, ABCC12, BRINP3, TMEM132C, BIK, LOC124906892, OTOS, OTOF, KY, GPR35, PNLIPRP2, ELOVL3, OR2T8, PKD2L1, APOBEC3H, SAG, FOXC1, STYXL2, NIBAN3, BNIP5, LOC107986837, SPMIP10, CIMAP2, TEX53,
CFAP97D2, GREP1, H3-7, AKAIN1, CIBAR2, TEX13C, VXN, GC, DOK7, UBE2QL1, MIA, OVOL3, TACSTD2, DNASE2B, MSX1, ULBP1, NR1I3, PTP4A1, AMHR2, ANXA10, AXDND1, SLC9A3, PRR18, C6orf118, PRDM7,
MLANA, DLK1, PRG4, GDF9, TAS1R2, ARMC12, CACNG2, CCR9, NPFF, RASAL3, BBS5, AOC3, SERPIND1, TBPL2, MBOAT4, VAX2, PRF1, EBF4, TMEM132D, KCNK7, AKR1B15, RORC, TSPAN32, TCEA3, SUN3,
MC5R, PTGDR, DBX2, ESPNL, GPR150, PCDHGB4, IL12B, TRIM7, CLIC3, LHX8, CT55, MORN5, AMH, MS4A7, KISS1, EPHA5, FBXO47, TG, LY96, SLCO2B1, VWA3A, DMRT1, INPP1, SLC13A1, CTSE,
OPRK1, DYDC1, LCT, ZNRF4, CTAGE9, PENK, HKDC1, ZNF843, EPO, PCSK1, SNTN, SLC28A1, CLEC18A, C22orf31, CA1, KIF19, RIIAD1, CCDC170, ITGAD, ADRA1B, PGM5, CHRDL2, OR51I2, TYR, NRSN1,
GRM6, TMEM86A, AMER3, MT1M, CHST5, FADS6, CMPK2, SHBG, PPY, ADCY4, SOST, DDI1, CCNA1, APOL6, MBD6, INSL6, RBM46, PVALB, XIAP, KMT5C, ZNF184, PAAF1, RRP12, INAFM1, TMEM9,
IGSF22, GID8, CPAP, PHC2, NPC1, POLR1H, LRP5, AIFM1, SAP30, COX6A1, CACNG5, GATM, SCYL2, LGI4, AHNAK2, FGL2, NPIPB7, PRSS27, LDHC, C3orf49, MYL6B, CD164L2, HAPLN1, SYPL2, GJA5,
ZNF221, SEL1L3, GLRX2, TAB3, LPAR6, ATP11C, SLC35E1, CTNNB1, SLC45A3, KCNJ2, YY2, PCDHGA9, TSEN34, FHDC1, TRAM1, JADE1, ADNP2, ZNF181, SORCS2, URGCP, BRI3BP, AOPEP, CREM, PASK, DHX38,
HSPBAP1, SLC26A5, EMC9, PNPLA3, GAS7, ERVH48-1, TMEM33, PBX4, MN1, H2AC14, SHANK1, TGFB1I1, OPLAH, SYCE1L, NCAPH2, ZNF281, CDCA2, CCNI, SMAD2, MANBA, ZFPM2, HNRNPH1, HPS3, GAL, ANAPC7,
IRAK3

Decreased expression (132):
- GPR171 (G protein-coupled receptor 171)
- SLC9A9 (solute carrier family 9 member A9)
- ADPRH (ADP-ribosylarginine hydrolase)
- LIN37 (lin-37 DREAM MuvB core complex component)
- NBPF14 (NBPF member 14)
- TNFRSF13C (TNF receptor superfamily member 13C)
- ADAMTS18 (ADAM metallopeptidase with thrombospondin type 1 motif 18)
- BTC (betacellulin)
- OR2B6 (olfactory receptor family 2 subfamily B member 6)
- SGPP2 (sphingosine-1-phosphate phosphatase 2)
- GSTM2 (glutathione S-transferase mu 2)
- ICAM4 (intercellular adhesion molecule 4 (Landsteiner-Wiener blood group))
- UCP3 (uncoupling protein 3)
- IRX4 (iroquois homeobox 4)
- AIFM3 (AIF family member 3)
- BORCS6 (BLOC-1 related complex subunit 6)
- DLX4 (distal-less homeobox 4)
- KRTAP13-4 (keratin associated protein 13-4)
- TMEM184A (transmembrane protein 184A)
- OR52A5 (olfactory receptor family 52 subfamily A member 5)
- MAMSTR (MEF2 activating motif and SAP domain containing transcriptional regulator)
- LOC124904542 (uncharacterized LOC124904542)
- TEX46 (testis expressed 46)
- SLC49A3 (solute carrier family 49 member 3)
- ODAD1 (outer dynein arm docking complex subunit 1)
- PNMA8B (PNMA family member 8B)
- TMEM40 (transmembrane protein 40)
- RASD2 (RASD family member 2)
- FAM107A (family with sequence similarity 107 member A)
- FAM131C (family with sequence similarity 131 member C)
- SPATA31H1 (SPATA31 subfamily H member 1)
- TLR3 (toll like receptor 3)
- CALCA (calcitonin related polypeptide alpha)
- PTPRB (protein tyrosine phosphatase receptor type B)
- LOC122526780 (uncharacterized LOC122526780)
- CYP2C18 (cytochrome P450 family 2 subfamily C member 18)
- CDK20 (cyclin dependent kinase 20)
- VWF (von Willebrand factor)
- CXCR2 (C-X-C motif chemokine receptor 2)
- CLEC4C (C-type lectin domain family 4 member C)
- CBFA2T3 (CBFA2/RUNX1 partner transcriptional co-repressor 3)
- IFIH1 (interferon induced with helicase C domain 1)
- PRMT5 (protein arginine methyltransferase 5)
- GDF3 (growth differentiation factor 3)
- MAP3K8 (mitogen-activated protein kinase kinase kinase 8)
- DYNC2I1 (dynein 2 intermediate chain 1)
- GNG3 (G protein subunit gamma 3)
- PARN (poly(A)-specific ribonuclease)
- MSH4 (mutS homolog 4)
- CASP8AP2 (caspase 8 associated protein 2)
- MBTPS1 (membrane bound transcription factor peptidase, site 1)
- R3HDM4 (R3H domain containing 4)
- SOD3 (superoxide dismutase 3)
- TRAPPC3 (trafficking protein particle complex subunit 3)
- PRC1 (protein regulator of cytokinesis 1)
- AVPI1 (arginine vasopressin induced 1)
- SLC35A5 (solute carrier family 35 member A5)
- SPINDOC (spindlin interactor and repressor of chromatin binding)
- CENPB (centromere protein B)
- OXSR1 (oxidative stress responsive kinase 1)
- RASAL1 (RAS protein activator like 1)
- DDIT4L (DNA damage inducible transcript 4 like)
- GET1 (guided entry of tail-anchored proteins factor 1)
- ANKRD36 (ankyrin repeat domain 36)
- EVI5L (ecotropic viral integration site 5 like)
- PUSL1 (pseudouridine synthase like 1)
- DUT (deoxyuridine triphosphatase)
- CFAP96 (cilia and flagella associated protein 96)
- DDOST (dolichyl-diphosphooligosaccharide--protein glycosyltransferase non-catalytic subunit)
- EFL1 (elongation factor like GTPase 1)
- LENG1 (leukocyte receptor cluster member 1)
- TIPARP (TCDD inducible poly(ADP-ribose) polymerase)
- NUDT21 (nudix hydrolase 21)
- EIF4G1 (eukaryotic translation initiation factor 4 gamma 1)
- CC2D2B (coiled-coil and C2 domain containing 2B)
- SEMA3B (semaphorin 3B)
- OTOA (otoancorin)
- SYT3 (synaptotagmin 3)
- KCNA3 (potassium voltage-gated channel subfamily A member 3)
- UPK2 (uroplakin 2)
- RHOV (ras homolog family member V)
- KCTD4 (potassium channel tetramerization domain containing 4)
- CDC42SE1 (CDC42 small effector 1)
- CSMD1 (CUB and Sushi multiple domains 1)
- LAD1 (ladinin 1)
- PNPLA8 (patatin like domain 8, phospholipase A2)
- SLC24A4 (solute carrier family 24 member 4)
- BTN3A3 (butyrophilin subfamily 3 member A3)
- PRCC (proline rich mitotic checkpoint control factor)
- TNIP2 (TNFAIP3 interacting protein 2)
- PLK3 (polo like kinase 3)
- AZIN1 (antizyme inhibitor 1)
- ITPRID1 (ITPR interacting domain containing 1)
- RSPH14 (radial spoke head 14 homolog)
- CD82 (CD82 molecule)
- PKLR (pyruvate kinase L/R)
- ENG (endoglin)
- TXNRD3 (thioredoxin reductase 3)
- LRP3 (LDL receptor related protein 3)
- ESF1 (ESF1 nucleolar pre-rRNA processing protein)
- MFGE8 (milk fat globule EGF and factor V/VIII domain containing)
- TBCK (TBC1 domain containing kinase)
- GNG12 (G protein subunit gamma 12)
- MRFAP1L2 (Morf4 family associated protein 1 like 2)
- A4GALT (alpha 1,4-galactosyltransferase (P1PK blood group))
- ROCK1 (Rho associated coiled-coil containing protein kinase 1)
- ZMPSTE24 (zinc metallopeptidase STE24)
- BRI3 (brain protein I3)
- EVI5 (ecotropic viral integration site 5)
- ANKS6 (ankyrin repeat and sterile alpha motif domain containing 6)
- MAD2L2 (mitotic arrest deficient 2 like 2)
- RCBTB1 (RCC1 and BTB domain containing protein 1)
- DDX39B (DExD-box helicase 39B)
- PNRC1 (proline rich nuclear receptor coactivator 1)
- TLE3 (TLE family member 3, transcriptional corepressor)
- IKBKE (inhibitor of nuclear factor kappa B kinase subunit epsilon)
- TRMT2B (tRNA methyltransferase 2B)
- NECTIN3 (nectin cell adhesion molecule 3)
- DMC1 (DNA meiotic recombinase 1)
- SLTM (SAFB like transcription modulator)
- FAM161A (FAM161 centrosomal protein A)
- AEBP1 (AE binding protein 1)
- HSD17B10 (hydroxysteroid 17-beta dehydrogenase 10)
- CZIB (CXXC motif containing zinc binding protein)
- SMAP1 (small ArfGAP 1)
- ZNF784 (zinc finger protein 784)
- CPSF1 (cleavage and polyadenylation specific factor 1)
- DLGAP3 (DLG associated protein 3)
- HSBP1 (heat shock factor binding protein 1)
- BTBD3 (BTB domain containing 3)
- CSDE1 (cold shock domain containing E1)
- RPA1 (replication protein A1)

Gene list: SERINC4
serine incorporator 4 (NCBI Entrez Gene Database, 619189)
